# CPC006 A375 6H-peitc-10.0

Organism: Homo sapiens
Source: Enrichr library LINCS L1000 Chem Pert
Set type: genes differentially expressed after treatment with a drug or compound
Resource: https://clue.io/

Up-regulated or higher (34):
IGHM, SMC1A, PTMA, BTNL2, NRG1, ANXA11, AMZ2, THAP11, PHGDH, CASP1, LAP3, CAP2, TAFAZZIN, SYNGR3, APOE, AP1M2, PTK2B, HSPH1, ADRA1A, TCERG1, CCL25, LAMB4, DENR, DSG2, DRAM1,
RFC2, POLD4, RFX5, KCNMA1, AK2, RGS9, CNMD, MELK, BATF

Down-regulated or lower (16):
- FOXG1 (forkhead box G1)
- ZDHHC11 (zDHHC palmitoyltransferase 11)
- NRAS (NRAS proto-oncogene, GTPase)
- COX7C (cytochrome c oxidase subunit 7C)
- LSR (lipolysis stimulated lipoprotein receptor)
- CDH2 (cadherin 2)
- PGM1 (phosphoglucomutase 1)
- ASS1 (argininosuccinate synthase 1)
- ATP2B1 (ATPase plasma membrane Ca2+ transporting 1)
- POP4 (POP4 ribonuclease P/MRP subunit)
- EBP (EBP cholestenol delta-isomerase)
- DDX17 (DEAD-box helicase 17)
- XK (X-linked Kx blood group antigen, Kell and VPS13A binding protein)
- XBP1 (X-box binding protein 1)
- ATP6V0C (ATPase H+ transporting V0 subunit c)
- BLOC1S1 (biogenesis of lysosomal organelles complex 1 subunit 1)
